STAT3 (DataSet_03_259)
Homo sapiens, KnockTF

Method: differential expression after knockdown or knockout of a transcription factor or cofactor; direction is not given

Most changed genes, in the source's order (500):
LPL STAT3 BCL7B RCN2 LINGO1 ANXA3 HMGN5 GLO1 RTN4 AXL SEMA3E BEX4 WDFY1 SLITRK4 FHL2 MEIS3P1 HS6ST2 DSEL CARNMT1 C8orf33 ELAPOR1 CALB1 TM2D3 SMAP2 HINT3
TGFB1I1 GPR137C CNTN3 NXPH1 HOXA13 KIFBP ZCCHC24 TTYH1 KCNJ8 GPX8 TGFBI DYRK2 RWDD4 SEC23A PHYHD1 MTMR6 PRTFDC1 PPP2R5E XK PHACTR2 CRISP3 WEE1 SLC6A15 PLEKHG4B TPRG1L
TRIM6 NAP1L3 ANKRD52 GEMIN5 PPP2R2B LAMC1 LRFN5 N4BP2 HACD2 PROCR EPHA7 NXN PLPPR4 WASF3 SH3D19 LINC02901 GRM3 LEPROTL1 FOS PLSCR4 SLC43A1 FSIP1 PAFAH2 COXFA4L3 SECISBP2
C4orf46 PTPRZ1 KCTD3 LMNB1 LRP12 SLC38A4 CLDN10 GSPT2 ABHD15 RAB8B FRAT1 HGF MTCP1 PLEKHH1 LUM TDRD9 PTAR1 CNTN1 SV2A ZXDA SPOCK2 TNNI3K PDCD4 CLRN3 FGFBP1
MEF2C OLFM3 HOXA10 H1-2 FAM174A ARHGAP18 ANKRD13C PODXL OSCP1 ORAI3 ANKRD36B SLITRK6 POLE3 MDFIC FUNDC1 KIFC1 PGBD1 TP53I3 CDH12 PMAIP1 ENPEP MAFF STRADB EDEM3 DOLPP1
SALL2 DNAL1 GPR85 NKX2-3 AFAP1L2 LOH12CR2 NRSN1 SLC39A7 CYP39A1 SLC25A17 CCR10 PPP6R1 SACS ZNF789 AKR1C3 NEUROG3 TRAPPC6A VTCN1 H2AC6 KLHL12 SOAT1 GABRA1 CCDC17 YBX2 CADM2
CDK6 CDYL2 SAR1B IGFBP3 SH3BGR SMOC1 C1orf115 TPK1 RPS27L AGPAT5 SOX9 PBX3 ASB5 LAMB3 NRTN CAV1 S100A10 STEAP4 ABCG2 ANKRD22 DENR SGO1 PAX6 FBXO8 TMEM17
TPPP3 KMT5A HMMR ZNF239 GPR137B OTUD6B LBH CTSC TTTY15 WIF1 DKFZP586I1420 LOC644656 GPM6A TAF5 PPM1A KIR3DL3 STEAP3 CLIC3 TSLP ZNF311 CLDN12 COQ5 TIMP4 BCAT1 IRF2
UCHL1 PRAME EML1 NEK5 GC LOC100289473 FAM111B CASP7 NEIL2 TBL1X ACADL EMB TSPAN31 TMEM212 GCG BNIP3L PGRMC2 EPDR1 CAV2 RRAS PLA2G7 DTX3L SYCE2 NDFIP2 EFHD1
ASIP LCORL RAP2C CPEB3 KLF10 KIR3DL1 HOOK3 NCAPD2 LCOR ETV1 FGF7P3 RAC1 SCML1 LOC100272217 FLJ37201 MAGEA4 IFNG UBE2C ZNF516 CLDN1 CENPK MCOLN1 ZBTB20 EFNA3 CEP15
FOLH1B SLC16A4 CGN DNAJC18 APOBEC3B KLK1 ZNF530 ZMYM4 GNG11 ZNF462 SOSTDC1 ASPM PLAU IQUB SLC26A6 SLC11A2 SCGB1D2 UBE2E3 DHRS2 MISO1 MFSD6 SYPL1 PTGS2 EPAS1 CATSPERB
CSH1 ITM2B PZP IGF2BP3 OOEP ZYG11A E2F7 ZNF519 TNRC6B PPL LOC401052 MMP10 TNFRSF12A SLC35F3 MICB ESYT1 TOB1 PMCH SRD5A1 PDK4 RFK PGM1 MAL2 DHTKD1 REEP6
TNFSF9 LXN SKA2 PPP1R3E BOLL SDC4 SLK GPNMB TIPE1 B4GALT5 FKBP1B RALYL GLTPD2 OXSR1 H2AC17 LRRC47 NME4 TYW3 ANKRD46 TKTL1 CYB5B CDHR3 FUT8 STING1 LOC728819
GNG12 RBM47 CILP2 TLCD5 RLN1 LHX1 RASL10A OR5P2 IFI27 PHEX TMEM216 LNP1 LY6K SCCPDH PRAMEF10 AP3M1 CDC6 BCAR4 AVPR1A FRMD5 KIF18A SLC13A5 ZNF883 SWAP70 LOC100128288
CCDC102A ZNF532 TNNI3 PLA2G4A RASSF1 C8orf44 GDF5 PDGFRL MINPP1 ARFIP1 BTC H2BC5 ITGA3 ABHD13 PRRG1 CDT1 PER2 DYNC1I2 VCPIP1 FSTL5 FBXO16 TM7SF3 BPY2 TRAF2 GRHL1
QKI GPRASP1 DIS3 KRT36 BAX WDSUB1 ATP2B1 UGT2B15 TMEM169 PON2 NNMT NEURL1B GYG1 KPNA3 ITGAV STK26 IRF7 SERTAD4 MDC1 SERINC5 PCDHB7 GEM VANGL1 NAT14 SYT4
NELL2 LEKR1 CD74 CNNM1 WDR35 PLEKHA1 DKK1 STAM2 CALCB GRB14 SEC61A2 C2orf68 TCAF1 AASS CGA ZNF616 CROT PTGES3 DLX4 GTSE1 POF1B PANX3 EBF1 ZBED11 LRRC37A3
DNAAF9 PNKP TDRD1 RNF150 SLC35D1 NFASC DGAT1 ALDH1B1 TGFBR3 NEK3 LECT2 F3 KLK5 BMAL1 FRMD6 PLEKHM3 FREM3 NGF CST11 PTBP2 DNAJB14 EFR3B DORIP1 PRLR RAB38
LOC339568 PTGR3 MIDN C1orf210 PCDHB5 C17orf100 ZNF136 NAPEPLD LIMCH1 MYO15A ERO1B PRR3 CCNE2 STX4 ACTL6B TMEM200B GARRE1 NECTIN3 GPR6 RAB27B RGS18 CHST10 SCUBE2 DUSP10 SLC35A4
CCL27 FOXM1 SLC30A10 INSM2 OGFRL1 RASGEF1C LRRK2 MDH1B DDX52 CNNM4 PCDH8 CDKN2B GALC GNS POM121 ZFP14 MRPL44 GALNT14 A1CF NXF5 COL18A1 ADAT1 HBBP1 PLBD1 LRRC8B
